# CPC001 HCC515 24H-nnc 05-2090 hydrochloride-10.0

Organism: Homo sapiens
Source: Enrichr library LINCS L1000 Chem Pert
Set type: genes differentially expressed after treatment with a drug or compound
Resource: https://clue.io/

Up-regulated or higher (88):
- ABI2 (abl interactor 2)
- ABL1 (ABL proto-oncogene 1, non-receptor tyrosine kinase)
- ACAA2 (acetyl-CoA acyltransferase 2)
- AKR1C2 (aldo-keto reductase family 1 member C2)
- ALDH9A1 (aldehyde dehydrogenase 9 family member A1)
- ALDOA (aldolase, fructose-bisphosphate A)
- AMZ2 (archaelysin family metallopeptidase 2)
- AOX1 (aldehyde oxidase 1)
- AP1S1 (adaptor related protein complex 1 subunit sigma 1)
- AQP1 (aquaporin 1 (Colton blood group))
- ARHGAP28 (Rho GTPase activating protein 28)
- ATP6AP2 (ATPase H+ transporting accessory protein 2)
- BATF (basic leucine zipper ATF-like transcription factor)
- BCL6 (BCL6 transcription repressor)
- BET1 (Bet1 golgi vesicular membrane trafficking protein)
- CA12 (carbonic anhydrase 12)
- CACNA1D (calcium voltage-gated channel subunit alpha1 D)
- CACNB2 (calcium voltage-gated channel auxiliary subunit beta 2)
- CACYBP (calcyclin binding protein)
- CASQ2 (calsequestrin 2)
- CBFA2T2 (CBFA2/RUNX1 partner transcriptional co-repressor 2)
- CDC20 (cell division cycle 20)
- CDHR1 (cadherin related family member 1)
- CDK2 (cyclin dependent kinase 2)
- CDK4 (cyclin dependent kinase 4)
- CFAP45 (cilia and flagella associated protein 45)
- CHRDL1 (chordin like 1)
- CHRND (cholinergic receptor nicotinic delta subunit)
- CIZ1 (CDKN1A interacting zinc finger protein 1)
- CLASP2 (cytoplasmic linker associated protein 2)
- CLCNKB (chloride voltage-gated channel Kb)
- CLDN18 (claudin 18)
- CLEC1B (C-type lectin domain family 1 member B)
- CLPX (caseinolytic mitochondrial matrix peptidase chaperone subunit X)
- CLTA (clathrin light chain A)
- COL1A1 (collagen type I alpha 1 chain)
- CR2 (complement C3d receptor 2)
- CRISP1 (cysteine rich secretory protein 1)
- DBI (diazepam binding inhibitor, acyl-CoA binding protein)
- DDX18 (DEAD-box helicase 18)
- DDX4 (DEAD-box helicase 4)
- DLGAP1 (DLG associated protein 1)
- DLGAP4 (DLG associated protein 4)
- DNAJC9 (DnaJ heat shock protein family (Hsp40) member C9)
- DNMT3L (DNA methyltransferase 3 like)
- DSG2 (desmoglein 2)
- DSP (desmoplakin)
- DST (dystonin)
- ELAVL1 (ELAV like RNA binding protein 1)
- ELK4 (ETS transcription factor ELK4)
- ELP4 (elongator acetyltransferase complex subunit 4)
- EP400 (E1A binding protein p400)
- FBXO11 (F-box protein 11)
- FBXO24 (F-box protein 24)
- FOXI1 (forkhead box I1)
- FRS2 (fibroblast growth factor receptor substrate 2)
- GMNN (geminin DNA replication inhibitor)
- GNB5 (G protein subunit beta 5)
- GNG5 (G protein subunit gamma 5)
- HIC2 (HIC ZBTB transcriptional repressor 2)
- HTR5A (5-hydroxytryptamine receptor 5A)
- IDUA (alpha-L-iduronidase)
- IGHM (immunoglobulin heavy constant mu)
- INTS9 (integrator complex subunit 9)
- ITGA4 (integrin subunit alpha 4)
- KBTBD11 (kelch repeat and BTB domain containing 11)
- LEPR (leptin receptor)
- LMO4 (LIM domain only 4)
- NAXD (NAD(P)HX dehydratase)
- NFIB (nuclear factor I B)
- NOTCH1 (notch receptor 1)
- OGFRL1 (opioid growth factor receptor like 1)
- POLD4 (DNA polymerase delta 4, accessory subunit)
- PTK2B (protein tyrosine kinase 2 beta)
- RAB3GAP1 (RAB3 GTPase activating protein catalytic subunit 1)
- RTN3 (reticulon 3)
- SMC1A (structural maintenance of chromosomes 1A)
- SPP1 (secreted phosphoprotein 1)
- STK10 (serine/threonine kinase 10)
- TBC1D1 (TBC1 domain family member 1)
- XK (X-linked Kx blood group antigen, Kell and VPS13A binding protein)
- ZNF783 (zinc finger protein 783)
- ZNF787 (zinc finger protein 787)
- ZNF79 (zinc finger protein 79)
- ZNHIT2 (zinc finger HIT-type containing 2)
- ZNHIT3 (zinc finger HIT-type containing 3)
- ZNHIT6 (zinc finger HIT-type containing 6)
- ZSCAN12 (zinc finger and SCAN domain containing 12)

Down-regulated or lower (104):
- COL4A6 (collagen type IV alpha 6 chain)
- CD47 (CD47 molecule)
- PTPRJ (protein tyrosine phosphatase receptor type J)
- STAT5B (signal transducer and activator of transcription 5B)
- GPATCH3 (G-patch domain containing 3)
- ADSS2 (adenylosuccinate synthase 2)
- LSR (lipolysis stimulated lipoprotein receptor)
- FOLH1 (folate hydrolase 1)
- ANXA3 (annexin A3)
- OXCT1 (3-oxoacid CoA-transferase 1)
- BCL6 (BCL6 transcription repressor)
- COL5A1 (collagen type V alpha 1 chain)
- ANKLE2 (ankyrin repeat and LEM domain containing 2)
- ACOT13 (acyl-CoA thioesterase 13)
- EED (embryonic ectoderm development)
- CDKL5 (cyclin dependent kinase like 5)
- FRAT2 (FRAT regulator of Wnt signaling pathway 2)
- GRK3 (G protein-coupled receptor kinase 3)
- GMIP (GEM interacting protein)
- ASNS (asparagine synthetase (glutamine-hydrolyzing))
- PSME2 (proteasome activator subunit 2)
- FAM215A (family with sequence similarity 215 member A)
- ADAMTS7 (ADAM metallopeptidase with thrombospondin type 1 motif 7)
- DDX27 (DEAD-box helicase 27)
- ATP6V0A1 (ATPase H+ transporting V0 subunit a1)
- GUCY1A2 (guanylate cyclase 1 soluble subunit alpha 2)
- GNB3 (G protein subunit beta 3)
- ADGRE3 (adhesion G protein-coupled receptor E3)
- TIMM17B (translocase of inner mitochondrial membrane 17B)
- H2BC5 (H2B clustered histone 5)
- CDKN2D (cyclin dependent kinase inhibitor 2D)
- EGFR (epidermal growth factor receptor)
- CDHR5 (cadherin related family member 5)
- FGF18 (fibroblast growth factor 18)
- CADM4 (cell adhesion molecule 4)
- DNAJC1 (DnaJ heat shock protein family (Hsp40) member C1)
- BACH1 (BTB domain and CNC homolog 1)
- SACK1E (scaffolding CK1 anchoring protein E)
- DEGS1 (delta 4-desaturase, sphingolipid 1)
- CALM1 (calmodulin 1)
- CREBBP (CREB binding lysine acetyltransferase)
- ARHGEF40 (Rho guanine nucleotide exchange factor 40)
- AMH (anti-Mullerian hormone)
- CES3 (carboxylesterase 3)
- JMJD6 (jumonji domain containing 6, arginine demethylase and lysine hydroxylase)
- GUCA2B (guanylate cyclase activator 2B)
- CIAO3 (cytosolic iron-sulfur assembly component 3)
- FOXG1 (forkhead box G1)
- DCAKD (dephospho-CoA kinase domain containing)
- CDH18 (cadherin 18)
- PTPRC (protein tyrosine phosphatase receptor type C)
- PLCB3 (phospholipase C beta 3)
- COX5B (cytochrome c oxidase subunit 5B)
- CACNA1I (calcium voltage-gated channel subunit alpha1 I)
- AQP1 (aquaporin 1 (Colton blood group))
- ADGRA2 (adhesion G protein-coupled receptor A2)
- CLDN7 (claudin 7)
- DUSP3 (dual specificity phosphatase 3)
- DAXX (death domain associated protein)
- ADAM5 (ADAM metallopeptidase domain 5 (pseudogene))
- ATP5MJ (ATP synthase membrane subunit j)
- FGFR2 (fibroblast growth factor receptor 2)
- ARSB (arylsulfatase B)
- CLDN9 (claudin 9)
- APAF1 (apoptotic peptidase activating factor 1)
- FUBP1 (far upstream element binding protein 1)
- ARL1 (ARF like GTPase 1)
- CNOT4 (CCR4-NOT transcription complex subunit 4)
- ALAD (aminolevulinate dehydratase)
- FBXW4P1 (F-box and WD repeat domain containing 4 pseudogene 1)
- GTF2E2 (general transcription factor IIE subunit 2)
- WASF3 (WASP family member 3)
- DBN1 (drebrin 1)
- GABRG2 (gamma-aminobutyric acid type A receptor subunit gamma2)
- SATB1 (SATB homeobox 1)
- GARRE1 (granule associated Rac and RHOG effector 1)
- GPX7 (glutathione peroxidase 7)
- HAMP (hepcidin antimicrobial peptide)
- ALOX12 (arachidonate 12-lipoxygenase, 12S type)
- CD86 (CD86 molecule)
- BTN3A1 (butyrophilin subfamily 3 member A1)
- ASB1 (ankyrin repeat and SOCS box containing 1)
- TFDP1 (transcription factor Dp-1)
- ARMC8 (armadillo repeat containing 8)
- ZC2HC1C (zinc finger C2HC-type containing 1C)
- H2AC8 (H2A clustered histone 8)
- CACNG2 (calcium voltage-gated channel auxiliary subunit gamma 2)
- FERMT2 (FERM domain containing kindlin 2)
- RPN1 (ribophorin I)
- AVEN (apoptosis and caspase activation inhibitor)
- NENF (neudesin neurotrophic factor)
- TGFBR2 (transforming growth factor beta receptor 2)
- TRAM2 (translocation associated membrane protein 2)
- GFI1B (growth factor independent 1B transcriptional repressor)
- CD84 (CD84 molecule)
- CALU (calumenin)
- LAGE3 (L antigen family member 3)
- GK (glycerol kinase)
- GDF2 (growth differentiation factor 2)
- CDC16 (cell division cycle 16)
- APPBP2 (amyloid beta precursor protein binding protein 2)
- HROB (homologous recombination factor with OB-fold)
- ACTB (actin beta)
- CACNG1 (calcium voltage-gated channel auxiliary subunit gamma 1)
